etodolac-7006
Homo sapiens, Harmonizome dataset CMAP Signatures of Differentially Expressed Genes for Small Molecules

Set type: small molecule perturbation
Association: gene-small molecule associations by differential expression of gene following small molecule perturbation
Measurement: gene expression by microarray

Increased expression (100):
ACVR1B, ADCY3, ADGRL1, ADRA1D, ALOXE3, AP1S2, AR, ARHGDIA, ASB1, BTF3P11, BTRC, CD7, CDKL3, CHD3, COL14A1, CORO2B, CUZD1, CYP2D6, DAGLA, DHX34, ERN2, FBXL2, FCAR, GLS2, GRB10,
H2BC15, HMGCS1, IFT54, IL12RB1, INPP5J, IPO5, IRF5, ITGB3, KAT8, KCNAB1, KLF9, KMO, KPNA5, LHX6, LIG4, LILRB3, LMBR1L, LMNB1, LRP12, LRP6, LSS, MAP1A, MAP2K5, MAPK8, MBD1,
MCM3AP, MEF2D, MICAL3, MMP13, MRPL52, NEURL1, NF2, NFE2L3, NOX5, NR3C1, PATJ, PCNX2, PCOTH, PEX5, PKD2L2, PKNOX1, PPIL2, PRAMEF11, PRKAR2A, PRR5, PTPN21, PTPRA, RAB6A, RABGAP1, RANBP3,
RASAL2, RBCK1, RTF1, S100A8, SBNO2, SCARB2, SCGB2A2, SHB, SIAH1, SIK2, SIRT3, SLC7A11, SLC7A8, ST7, STMN3, TADA2A, TBX19, TCL6, TM4SF5, TPD52, TRAPPC14, TTC33, UBQLN4, WLS, YIF1B

Decreased expression (99):
AAAS ABHD14A ARHGEF16 ATAD5 ATP8B2 BAHD1 BCAS1 C14orf132 C9orf40 CA11 CALCOCO1 CAPG CARMIL1 CCNO CDR2L CENPQ CGREF1 CHKB CRADD CUEDC1 DGCR11 DNM1 DTX4 DYNC2H1 EEF1AKMT3
EFNA3 ERF FAM111A FSD1 FURIN GALT GLB1L2 GTF3C5 H2AC8 HCFC2 IRF7 KCNK15 KCTD15 KLC2 KLHL21 KPTN KRT13 LRRC20 LSM14B LYPD1 LYPD3 MAGEF1 MANBA METTL2B MOCS3
MPI MRNIP MYL5 MYO1E NAGPA NECAB3 NKAIN1 PCBP4 PCDHA6 PELI1 PHLPP1 PIGZ PMM1 POLR1B PRPF38B PRSS22 PTBP2 RABGGTA RABL6 RAPGEFL1 RBL1 RBM42 RECQL4 RFTN1 S100A4
SH2B2 SIRAL2 SLC12A8 SLC35C1 SNAPC1 SOX12 ST3GAL5 STAG3L4 STARD13 TARS2 TBC1D31 TCTA TCTN2 TEAD3 TEDC2 TGFB3 TM7SF3 TRIM52 TRMU TUBA3D WWC2 ZC3H12A ZFHX3 ZNHIT2
